Organism: Homo sapiens
Source: Harmonizome dataset LINCS L1000 CMAP Signatures of Differentially Expressed Genes for Small Molecules
Set type: small molecule perturbation
Association: gene-small molecule associations by differential expression of gene following small molecule perturbation
Measurement: gene expression by L1000 assay

Increased expression (23):
1060P11.3, AK4, AKR1B10, EGFR, FEZ1, GSDME, HPGD, IGHM, IGKC, IGKV1-5, IGLV2-23, KCNJ2, KRT17, MTSS1, NXN, PI3, RAB38, SERPINB3, SLC16A1, SLC6A8, TNFSF10, TSKU, ZFP36L2

Decreased expression (28):
- CKS2 (CDC28 protein kinase regulatory subunit 2)
- CLC (Charcot-Leyden crystal galectin)
- CLIC4 (CLIC family member 4)
- CYBA (cytochrome b-245 alpha chain)
- DNAJC12 (DnaJ heat shock protein family (Hsp40) member C12)
- FAM120A (family with sequence similarity 120 member A)
- FGF13 (fibroblast growth factor 13)
- FOSB (FosB proto-oncogene, AP-1 transcription factor subunit)
- G0S2 (G0/G1 switch 2)
- HOXC6 (homeobox C6)
- ITM2A (integral membrane protein 2A)
- LMO2 (LIM domain only 2)
- MAP7 (microtubule associated protein 7)
- MSLN (mesothelin)
- MT1F (metallothionein 1F)
- MT1G (metallothionein 1G)
- MT1M (metallothionein 1M)
- NNMT (nicotinamide N-methyltransferase)
- NTRK2 (neurotrophic receptor tyrosine kinase 2)
- PCSK1 (proprotein convertase subtilisin/kexin type 1)
- PRKD3 (protein kinase D3)
- QPCT (glutaminyl-peptide cyclotransferase)
- S100P (S100 calcium binding protein P)
- SCG3 (secretogranin III)
- SERPINA3 (serpin family A member 3)
- SF1 (splicing factor 1)
- SGK1 (serum/glucocorticoid regulated kinase 1)
- ZBTB10 (zinc finger and BTB domain containing 10)

Set: BRD-A15435692_-666_MCF7_6.0_h_10.0_um
